Organism: Homo sapiens
Source: Enrichr library LINCS L1000 CRISPR KO Consensus Sigs
Set type: genes differentially expressed after knockdown, knockout, mutation or overexpression of the named gene
Resource: https://maayanlab.cloud/sigcom-lincs/#/Download

Up-regulated or higher (247):
ABCA2, ABCC4, ACSL5, ADAM9, ADAMDEC1, ADAP1, AKR7A2, AKR7A3, AKT3, APOC2, ARG1, ATP10B, ATP2A3, ATP6V0A1, ATP6V0E2, BCAS3, BEX3, BIN2, BTN3A1, C1R, C1S, CBX7, CCDC47, CCDC85B, CCL19,
CCL5, CCNF, CD2, CD247, CD38, CD3E, CD48, CD8A, CDC45, CDH17, CDH3, CHI3L1, CHP1, CHPT1, CHST2, CLCA1, CLCN3, CLCN7, CMPK1, CNTNAP2, COG2, CPS1, CRLF1, CST7, CTSK,
CUTA, CXCL9, CYP1A2, CYP1B1, DCXR, DDX11, DEFA5, DEFA6, DEK, DGKZ, DHFR, DLK1, DNAJA3, DNAJC11, DNASE1L2, DPYSL3, ECI2, EFNB2, EHBP1L1, EIF2D, EIF5A, ELOVL5, ELOVL6, EMILIN1, EML3,
EMP3, ENC1, ENO2, EPHB2, ERAP1, EXOSC4, F12, FABP1, FAM53B, FASN, FCGBP, FGFR3, FLOT2, GALNT1, GALNT10, GFAP, GGA1, GLO1, GNG12, GNPTAB, GPX2, GREM1, GSAP, GZMA, GZMK,
HBB, HDC, HELLS, HEPH, HEXB, HGH1, HLA-DOB, HMGN4, IDO1, IKBKE, IL2RB, IL2RG, IL7R, ISYNA1, JAG2, JCHAIN, KAT2B, KCND3, KLHDC3, KLRB1, KLRK1, LAGE3, LAIR2, LEF1, LGALS1,
LGR5, LOXL2, LRRN3, LTB, MACROD1, MAN1C1, MAP2K5, MAP3K5, MARCKSL1, MEIS2, METRN, MICAL2, MLPH, MLST8, MMP12, MMP9, MXRA7, MYBL1, NBL1, NCAM1, NIPSNAP2, NKG7, NMB, NME3, NME4,
NMT2, NOX1, NPY, NTS, NUCKS1, NUDCD3, NUDT4, NUSAP1, OGFOD3, OLFM4, P4HTM, PASK, PCK2, PCYOX1L, PDGFRA, PDPK1, PF4, PFKL, PGLS, PID1, PIGR, PKMYT1, PLA2G2A, PLK1, PLOD2,
POU2AF1, PRF1, PRG2, PRIM1, PRKCA, PSIP1, PTCH1, PTGDR, PTP4A2, PTPRCAP, PTPRN2, PTPRZ1, RAP2A, RDH16, REG3A, RGS1, RNF43, RPS4Y1, RSAD1, SCD, SCD5, SCN3A, SCO2, SDF4, SIGLEC15,
SLC11A2, SLC25A11, SLC25A14, SLC25A15, SLC27A5, SLC5A6, SLC7A1, SMYD3, SORD, SOX9, SPCS3, SPON2, STUB1, SUCLG2, SV2A, TARP, TCF7, TESC, TFF3, TFR2, TG, TGFB1I1, TGFBI, THAP12, TIMM22,
TM7SF2, TM9SF3, TMEM106C, TMEM123, TMEM14B, TMEM158, TMEM161A, TOR3A, TPSAB1, TPSB2, TRIB2, TRPV2, TTC38, TXNIP, USP7, VCAM1, VDAC3, WFDC1, ZBTB18, ZBTB38, ZNF580, ZNF589

Down-regulated or lower (242):
ACP1, ACTA1, ADAM10, ADAMTS1, ADGRG2, ADGRL2, ADIRF, AGPS, AHNAK2, ANXA1, AQP3, ARHGEF3, ASAP1, ATF3, B3GNT2, BAZ1A, BBOX1, BCAT1, BEX4, BHMT2, BPGM, BTG2, CAPRIN1, CARMIL1, CAV1,
CAV2, CCNG2, CCNL1, CD200, CDA, CDKN1A, CEACAM1, CEACAM6, CITED2, CLCA4, CLDN10, CNIH4, CNOT4, COL15A1, CRABP2, CRISP3, CRK, CRYAB, CSRP2, CSTA, CTSC, CTSZ, CTTN, CUX1, CXADR,
DEFB1, DHRS9, DKK1, DKK2, DNAJA1, DNAJB9, DNMT3A, EFNA1, EGFL6, EGR1, EIF5, EMP1, EMX2, ENPP2, EREG, ESM1, EXOC5, F2RL1, FABP4, FABP5, FASTKD5, FGD6, FHL1, FHL2, FLRT3,
FNDC3B, FOLR1, FOSL2, FRMD4B, GAB2, GADD45A, GALNT14, GAPDH, GASK1B, GDE1, GLUL, GNAS, GPRC5A, GULP1, HACD2, HMOX1, HSP90AA1, HSPA1A, HSPA6, HSPB8, HSPD1, HSPE1, IFI16, IFI27, IFI44,
IFI44L, IFIT1, IFITM3, IL1RN, INAVA, IVNS1ABP, KCNK1, KCTD12, KHDRBS3, KLF6, KPNA4, KRT13, KRT14, KRT15, KRT17, KRT18, KRT5, KRT6A, KRT7, LAMB3, LAMP3, LIMCH1, LMO2, LPIN1, LRRFIP1,
MAFB, MAGEA12, MAGEA4, MAGEA6, MAL, MALL, MAN1A1, MCL1, MED21, MED6, MFAP5, MGLL, MGP, MX1, MYO5C, NFKBIA, NFYA, OSBPL1A, PCBP1, PCSK5, PDZK1, PEG10, PELI1, PELO, PERP,
PITX1, PLCB1, PLIN3, PMAIP1, PNN, PPP1R15A, PRNP, PRSS23, PTHLH, PTPN13, RAB11FIP1, RANBP9, RBM47, RBMS1, RBP4, RCBTB2, RCOR1, RGCC, RIOK3, RPL39L, RPS26, RPS6KA2, RRAD, RRS1, RSRC2,
RYBP, S100A11, S100A2, S100A7, S100A8, S100A9, SAMD9, SASH1, SCAF11, SCEL, SCGB2A1, SCGB2A2, SCNN1A, SCYL2, SELENOP, SERPINA5, SERPINB1, SERPINB2, SF3B1, SLC1A1, SLC2A5, SLC31A2, SLPI, SNAPC1, SPRR1A,
SPRR1B, SPRR2B, SPRR3, SS18, TACSTD2, TAF9B, TANK, TBC1D1, TENT5A, TFPI2, TGFA, THBD, TICAM1, TIPARP, TLR4, TM4SF1, TMEM230, TMOD3, TNNC1, TNS1, TPBG, TPD52L1, TPM4, TRAK1, TRAM1,
TXN, UPP1, VIM, WASF1, WDR26, YBX3, YIPF5, YPEL5, ZBED2, ZFAND5, ZNF165, ZNF195, ZNF207, ZNF232, ZNF281, ZNF395, ZNF426

Gene set: MAP2K1
